# CRCGN014_HEPG2_24H:E22

Organism: Homo sapiens
Source: Harmonizome dataset Carcinogenome Chemical Perturbation Carcinogenicity Signatures
Set type: small molecule perturbation
Association: gene-small molecule perturbation associations by differential expression of gene following small molecule perturbation
Measurement: gene expression by L1000 assay

1,2-dichlorobenzene 40.4 um perturbation at 24 h in HEPG2 (Carcinogenome)

Increased expression (25):
P4HTM, ST3GAL5, BZW2, CARMIL1, EVL, MAP7, E2F2, ADO, HLA-DRA, NUDT9, DIPK1A, ZNF589, NOSIP, DCUN1D4, LPAR2, GDPD5, ANO1, STK10, PLSCR1, LYN, PNKP, CCNA1, KAT6A, TTYH1, DDX42

Decreased expression (26):
IARS2, ZNF586, MAPK13, DNAJA3, GNAS, CNDP2, HERPUD1, PPP2R3C, HSPB1, IDH1, SLC7A5, FDFT1, VDAC1, TLR4, PRPF4, OXA1L, GOLT1B, ST6GALNAC2, CDC20, KDM3A, GTPBP8, TINF2, NSDHL, PPL, EDN3,
LSM5
